Organism: Homo sapiens
Source: Enrichr library LINCS L1000 Chem Pert
Set type: genes differentially expressed after treatment with a drug or compound
Resource: https://clue.io/

Up-regulated or higher (119):
- ABCA1 (ATP binding cassette subfamily A member 1)
- ABCC3 (ATP binding cassette subfamily C member 3)
- ABCG1 (ATP binding cassette subfamily G member 1)
- ABHD4 (abhydrolase domain containing 4, N-acyl phospholipase B)
- AHR (aryl hydrocarbon receptor)
- AKAP12 (A-kinase anchoring protein 12)
- ALOX5AP (arachidonate 5-lipoxygenase activating protein)
- ANKRD10 (ankyrin repeat domain 10)
- APOD (apolipoprotein D)
- ATF4 (activating transcription factor 4)
- ATP9A (ATPase phospholipid transporting 9A)
- BCL6 (BCL6 transcription repressor)
- BDH1 (3-hydroxybutyrate dehydrogenase 1)
- BHLHE41 (basic helix-loop-helix family member e41)
- BTG1 (BTG anti-proliferation factor 1)
- C5AR1 (complement C5a receptor 1)
- CBLB (Cbl proto-oncogene B)
- CCNB1IP1 (cyclin B1 interacting protein 1)
- CD55 (CD55 molecule (Cromer blood group))
- CDC42BPA (CDC42 binding protein kinase alpha)
- CDK5RAP3 (CDK5 regulatory subunit associated protein 3)
- CDKN1C (cyclin dependent kinase inhibitor 1C)
- CHI3L1 (chitinase 3 like 1)
- COLEC12 (collectin subfamily member 12)
- COQ8A (coenzyme Q8A)
- CP (ceruloplasmin)
- CSGALNACT1 (chondroitin sulfate N-acetylgalactosaminyltransferase 1)
- CTDSP2 (CTD small phosphatase 2)
- DAB2 (DAB adaptor protein 2)
- DAPK1 (death associated protein kinase 1)
- DEPP1 (DEPP autophagy regulator 1)
- DHRS3 (dehydrogenase/reductase 3)
- DST (dystonin)
- DUSP6 (dual specificity phosphatase 6)
- EIF4B (eukaryotic translation initiation factor 4B)
- EPAS1 (endothelial PAS domain protein 1)
- EPS8 (EGFR pathway substrate 8, signaling adaptor)
- ERBB3 (erb-b2 receptor tyrosine kinase 3)
- F5 (coagulation factor V)
- FOXO4 (forkhead box O4)
- FST (follistatin)
- GABARAPL1 (GABA type A receptor associated protein like 1)
- GADD45A (growth arrest and DNA damage inducible alpha)
- GADD45B (growth arrest and DNA damage inducible beta)
- GOLGA8A (golgin A8 family member A)
- GPX3 (glutathione peroxidase 3)
- H2AC25 (H2A clustered histone 25)
- H2AC6 (H2A clustered histone 6)
- HNRNPD (heterogeneous nuclear ribonucleoprotein D)
- HSD17B11 (hydroxysteroid 17-beta dehydrogenase 11)
- IGFBP1 (insulin like growth factor binding protein 1)
- IRS2 (insulin receptor substrate 2)
- ITGAM (integrin subunit alpha M)
- ITGBL1 (integrin subunit beta like 1)
- KCNN4 (potassium calcium-activated channel subfamily N member 4)
- KCTD12 (potassium channel tetramerization domain containing 12)
- KLF9 (KLF transcription factor 9)
- KLHL24 (kelch like family member 24)
- KRT23 (keratin 23)
- LDOC1 (LDOC1 regulator of NFKB signaling)
- LEPR (leptin receptor)
- LEPROT (leptin receptor overlapping transcript)
- LETMD1 (LETM1 domain containing 1)
- LGALS8 (galectin 8)
- LIMCH1 (LIM and calponin homology domains 1)
- LOC399491
- LONP2 (lon peptidase 2, peroxisomal)
- LPAR1 (lysophosphatidic acid receptor 1)
- LTBP3 (latent transforming growth factor beta binding protein 3)
- LXN (latexin)
- MAF (MAF bZIP transcription factor)
- MAFF (MAF bZIP transcription factor F)
- MARCKS (myristoylated alanine rich protein kinase C substrate)
- MBNL2 (muscleblind like splicing regulator 2)
- N4BP2L1 (NEDD4 binding protein 2 like 1)
- N4BP2L2 (NEDD4 binding protein 2 like 2)
- NACC2 (NACC family member 2)
- NAP1L3 (nucleosome assembly protein 1 like 3)
- NBR1 (NBR1 autophagy cargo receptor)
- NDRG1 (N-myc downstream regulated 1)
- NPC1 (NPC intracellular cholesterol transporter 1)
- NPIPA1 (nuclear pore complex interacting protein family member A1)
- NT5E (5'-nucleotidase ecto)
- PABPC4 (poly(A) binding protein cytoplasmic 4)
- PCK1 (phosphoenolpyruvate carboxykinase 1)
- PDLIM5 (PDZ and LIM domain 5)
- PELI2 (pellino E3 ubiquitin protein ligase family member 2)
- PKD1P1 (polycystin 1, transient receptor potential channel interacting pseudogene 1)
- PLCB4 (phospholipase C beta 4)
- PLEKHB1 (pleckstrin homology domain containing B1)
- PLPP3 (phospholipid phosphatase 3)
- POLR1D (RNA polymerase I and III subunit D)
- PROM1 (prominin 1)
- PTGS1 (prostaglandin-endoperoxide synthase 1)
- RAB4A (RAB4A, member RAS oncogene family)
- RAP1GAP (RAP1 GTPase activating protein)
- RARRES1 (retinoic acid receptor responder 1)
- RB1CC1 (RB1 inducible coiled-coil 1)
- RIOK3 (RIO kinase 3)
- RSRP1 (arginine and serine rich protein 1)
- RUFY3 (RUN and FYVE domain containing 3)
- S100P (S100 calcium binding protein P)
- SAT1 (spermidine/spermine N1-acetyltransferase 1)
- SNHG32 (small nucleolar RNA host gene 32)
- SNX11 (sorting nexin 11)
- SOX9 (SRY-box transcription factor 9)
- SPATA20 (spermatogenesis associated 20)
- SQSTM1 (sequestosome 1)
- STX1A (syntaxin 1A)
- SULT1A1 (sulfotransferase family 1A member 1)
- SULT1A2 (sulfotransferase family 1A member 2)
- TAF1D (TATA-box binding protein associated factor, RNA polymerase I subunit D)
- TFPI (tissue factor pathway inhibitor)
- TIAM1 (TIAM Rac1 associated GEF 1)
- TNS3 (tensin 3)
- TSPAN4 (tetraspanin 4)
- TXNIP (thioredoxin interacting protein)
- VAT1 (vesicle amine transport 1)
- ZNF91 (zinc finger protein 91)

Down-regulated or lower (112):
KRT13 HLA-DQB1 ACAT2 SPC25 TPX2 AURKB UNG ID3 RFC5 THAP12 ALOX15B PI3 MCAM GINS1 RRM2 CHEK2 MAD2L1 FABP5 LUM ASF1B RAD51 CCND2 TRIP13 VRK1 UBE2C
CKS2 DTL SFN DSCC1 RPA3 BRCA1 KRT6B CETN2 KIF4A TOP2A CALML3 COL1A1 GINS2 ESPL1 DHCR7 DSG3 FEN1 PXMP2 SRSF7 BTG2 HMOX1 HMGB3 SPRR1B MSH6 CA12
MCM2 RFC3 CADM1 MELK SKP2 CDC6 DHRS2 RRM1 COL3A1 WNT5A TMEM14A RANBP1 HMGB2 TK1 MGP PCLAF F3 LMNB1 ITGB1BP1 CCNA2 MCM6 LSM6 DBI BIRC5 TYMS
SFRP1 ZWINT PCP4 KRT6A NAT1 MYBL2 COL1A2 SMAD1 S100A2 MKI67 CRABP2 KRT5 CSE1L MCM3 PBK KIF18B CD24 MYCBP KRT19 ESR1 POLA2 KIF11 TAGLN IGL COL15A1
HMGCS1 CDC25A PKP1 HAT1 MCM4 CDK1 EZH2 P3H2 CENPU PRPS2 NDUFB6 MCM10

Gene list: LJP005 HEPG2 24H-torin-2-1.11
